# SQSTM1 OE human GSE6451 sample 678

Organism: Homo sapiens
Source: Enrichr library Gene Perturbations from GEO
Set type: genes differentially expressed after knockdown, knockout, mutation or overexpression of the named gene
Resource: http://www.ncbi.nlm.nih.gov/geo/

Up-regulated or higher (346):
ACAT2, ACP1, ADSL, AHSA1, AKR1B1, ALDOA, ANAPC11, ANP32B, ANTXR1, ANXA2, APEX1, ASF1A, ATP5F1A, ATP5F1B, ATP5MC1, ATP5MC2, ATP5ME, ATP5MG, ATP5PO, ATP6V1E1, ATP6V1F, ATXN10, BEX1, BEX2, BEX3,
BOLA2, BZW2, C12orf57, C1orf198, CBR1, CBX3, CCT5, CCT7, CD24, CD63, CDC123, CDK1, CDK2AP1, CDKN1A, CENPW, CHCHD1, CHMP2A, CHN1, CHRNA3, CIAO2B, CKS1B, CMSS1, CNPY2, COA7, COPS3,
COX17, COX6B1, COX6C, COX7C, COX8A, CRMP1, CUTA, DBI, DCAF6, DDIT4, DDX17, DDX39A, DDX5, DHX15, DNMT1, DUT, DYNLL1, DYNLRB1, DYNLT1, EBPL, EEF1B2, EIF2S2, EIF3D, EIF3E, EIF3G,
EIF3H, EIF3L, EIF4A2, EIF4A3, EIF4G2, EIF4H, ELOC, EMC4, EPB41L4A-AS1, ETFA, EXOSC8, FAM32A, FAU, FBL, FOLR1, FTH1, FTH1P5, FTL, GABARAP, GADD45A, GGCT, GLRX5, GNG10, GNPDA1, H3-3B,
H4C3, HDAC2, HIF1A, HINT1, HK1, HMGB2, HMGN1, HMGN2, HNRNPAB, HNRNPH3, HNRNPM, HSPA13, HSPA8, HSPB1, HSPE1, IARS1, ID1, IDI1, ILF2, ISCU, KCTD12, KCTD3, KIF5C, KRTCAP2, LAMTOR5,
LAPTM4A, LOC653602, LSM7, LTA4H, MAEA, MAGOH, MALAT1, MARCKSL1, MCM2, MDH1, MFAP4, MGME1, MIF, MLLT11, MMD, MORF4, MORF4L1, MRPL10, MRPL14, MRPL27, MRPL9, MRPS21, MRPS23, MRPS28, MT-ATP6,
MT-CO1, MT-CO2, MT-ND2, MT-ND3, MT-ND4, MTCH1, MTCH2, MYL6, MZT2A, NBAS, NDUFA1, NDUFA11, NDUFAB1, NDUFB11, NDUFB2, NDUFB3, NDUFB4, NDUFB8, NDUFS5, NDUFS6, NELFE, NHP2, NME1-NME2, NOL11, NOP10,
NOP53, NOP58, NSA2, NUP85, NXN, OAZ1, OLA1, ORC6, OST4, PAPSS1, PCMT1, PELI2, PET100, PFDN2, PFDN5, PGAM1, PHB1, PHOX2B, PIH1D1, PIMREG, POLD2, POLR2F, POLR2G, POLR2H, POLR2J,
PPP1CC, PRC1, PRDX1, PRPH, PRR13, PRTFDC1, PSMA7, PSMB1, PSMB3, PSMB4, PSMB5, PSMB6, PSMB7, PSMC1, PSMC5, PSMD2, PSMD4, PTRHD1, PTTG1, PTTG1IP, RAB5IF, RABGGTB, RAC1, RACK1, RAN,
RBX1, RCC2, RCN2, RNPS1, RPA3, RPL10A, RPL11, RPL12, RPL13A, RPL13AP6, RPL14, RPL15, RPL17, RPL18, RPL18AP3, RPL19, RPL23, RPL24, RPL27A, RPL28, RPL3, RPL31, RPL34, RPL35, RPL36A,
RPL36AL, RPL37, RPL6, RPL8, RPL9, RPN2, RPS12, RPS14P3, RPS15, RPS15A, RPS16, RPS17, RPS2, RPS20, RPS21, RPS23, RPS24, RPS25, RPS27A, RPS27L, RPS28, RPS3, RPS4X, RPS5, RPS7,
RPS9, RPSA, RTRAF, SAP18, SEC13, SEC31B, SEC61B, SELENOF, SERF2, SF3B5, SF3B6, SLAIN1, SLC25A6, SLC38A1, SMAD9, SMIM26, SNHG6, SNRPA, SNRPB, SNRPD1, SNRPD2, SNRPD3, SNRPF, SNRPG, SOD1,
SQSTM1, SRP9, SRSF1, SRSF2, SRSF3, STARD7, STOML2, SUPT4H1, TALDO1, TDG, THOC3, TIMM8B, TMA7, TMEM14B, TMEM230, TMEM258, TMEM59, TMSB15A, TMSB4X, TOMM20, TOMM5, TOMM6, TOMM7, TPM3, TRIAP1,
TUBG1, TXN, TXNRD1, U2AF1, UBA2, UBB, UBE2C, UBE2E3, UBL5, UCHL1, UFC1, UHRF1, UQCR10, UQCRFS1, UQCRH, USP32P2, WDR82, WDR83OS, YWHAG, ZNF286B, ZNHIT3

Down-regulated or lower (254):
ACTB, ACTG1, AKT1, ANP32A, ARHGAP36, ARHGDIA, ASS1, ATF4, ATN1, ATP1A3, ATP1B1, ATP5F1C, ATP5F1E, ATP5MF, ATP5MK, ATP5PD, BANF1, BAZ1A, BCAT1, BSG, BTF3, C12orf75, CALM3, CALR, CAPZA1,
CBX1, CCT8, CD81, CDK4, CFL1, CHCHD2, CKB, CNIH1, CNN3, COLCA1, COX7A2, CSDE1, CTXN1, CYCS, CYP51A1, DARS1, DDX1, DDX39B, DEK, DHCR24, DNAAF2, DNAJB11, DPM1, DPYSL2, EEF1A1,
EEF1A1P9, EEF1G, EEF2, EID1, EIF4A1, EIF4G1, ESF1, FADS1, FASN, FKBP3, FKBP4, FSCN1, GAPDH, GARS1, GNAS, GPX1, GPX4, GSTP1, GTF2I, H1-10, H3P6, HDGF, HMGA1, HMGB1, HMGN3,
HNRNPA1P10, HNRNPC, HNRNPH1, HNRNPK, HNRNPUL1, HRAS, HSP90AA1, HSP90AB1, HSPD1, HSPH1, IGFBP2, IGFBP4, IGFBPL1, IPO7, JPT1, KDELR1, KDELR2, KGD4, KLHDC3, KPNA2, KPNB1, LAPTM4B, LDHA, LDHB, LIMD2,
LOC100288985, LOC728825, LOXL1, LSM2, LSM4, LSM5, LUZP6, LY6E, MAB21L2, MARCKS, MAZ, MDK, MIR1244-3, MRPL12, MRPL33, MTA1, MYCN, NACA, NAP1L1, NDFIP1, NDUFA3, NME1, NME4, NME7, NNAT,
NOP56, NUDT21, NUF2, OPHN1, P4HB, PA2G4, PABPC1, PABPC3, PCNA, PDAP1, PEBP1, PFN1, PFN2, PHB2, PKD1P1, PKM, PNMA1, PPA1, PPIA, PPIF, PPM1G, PPP1R14A, PPP1R9B, PPP2R5D, PSAT1,
PSMA6, PSMC6, PSMD3, PSME3, PTGES3, PTMA, PTMAP5, PTMS, PTOV1, PTPRO, RAC3, RP9, RPL22L1, RPL23A, RPL27, RPL29, RPL30, RPL32, RPL36, RPL37A, RPL39, RPL4, RPL41, RPLP0, RPLP1,
RPS11, RPS13, RPS18, RPS26, RPS27, RPS29, RPS3A, RPS6, RPS8, RRM1, SCD, SCG3, SCHIP1, SEPTIN9, SERBP1, SERINC1, SETP4, SIGMAR1, SINHCAF, SLC25A39, SMARCC1, SPOP, SRM, SRP14, SRP72,
SRSF9, SSB, SSBP3, SSRP1, ST13, STIP1, SUCLA2, SUMO2, SUPT16H, SYT1, TBCA, THAP9-AS1, TLE5, TLNRD1, TLX2, TMED2, TMSB10, TP53I11, TPI1, TPM4, TPT1, TRAPPC1, TRIM28, TRIR, TSPYL1,
TSPYL4, TTYH3, TUBA1A, TUBA1B, TUBA1C, TUBB, TUBB2A, TUBB2B, TUBB3, TUBB4B, TWIST1, TYMS, UBE2E1, UBE2S, UBQLN2, UQCRC1, USP11, VBP1, VDAC1, VIM, XPOT, XRCC5, XRCC6, YBX1, YTHDF2,
YWHAB, YWHAE, YWHAZ, ZC3H15

Study: GSE6451
